Set: HA130
Species: Homo sapiens
Database: Harmonizome dataset DeepCoverMOA Drug Mechanisms of Action
Link: https://pubchem.ncbi.nlm.nih.gov/compound/46911532
Set type: drug perturbation
Association: gene-small molecule associations by differential expression of gene following small molecule perturbation
Measurement: protein expression by mass spectrometry

High expression (100):
BCL2L12, ABHD4, ABHD2, DNAH12, MYH16, DESI2, TMEM98, GPRIN1, MRAS, FN1, MSLN, NDUFS6, SLC38A2, TIMM10B, BMERB1, DOCK3, PIP, BRK1, ABHD17B, ZNF101, C19orf25, MED12L, ALDH3B1, RIN3, CYBA,
CD59, CERK, DOLK, AXL, ABHD17C, GAS6, CBLC, TAF1D, KMT2E, SH2D5, F3, SLC35A1, MMADHC, GNA12, PRIMPOL, MACIR, LMCD1, NPDC1, MBIP, DGKD, SELENOI, STARD7, ELOB, H2AC18, USP27X,
JOSD1, BOK, SLC7A2, ARL15, TNFRSF10B, COL17A1, DAG1, SKIL, FGFRL1, TRIM23, GABPB2, RAET1G, CCDC91, NOLC1, SQLE, SERPINC1, TLL2, CREBZF, BMPR1A, PCDH1, FBXO44, COX7A2L, ZNF76, ABHD17A, NBPF20,
TMEM51, ALKBH7, IER3IP1, POLE4, SLC35A4, PRELID3B, NUCKS1, FTL, SDC1, TOMM5, CTDSP1, SOX12, SMIM12, PPCDC, MISP, METTL22, AP1AR, TOB1, GALNT18, TRAIP, RHOBTB3, OSGIN2, GINS4, CPN1, AJUBA

Low expression (98):
PEX7, SYT17, EGR1, TTLL4, FARP2, H2AC21, SHB, CDKN1B, SLC6A6, HSH2D, TTPAL, PLIN2, PAK6, SLC20A1, PTPRB, ENO1, SEMA3B, DHRS2, DES, AFAP1L1, MFHAS1, SIDT2, JUN, MCFD2, SAYSD1,
ZNF428, TMEM179B, FKTN, PHF1, PAQR7, SASH1, CACNB3, LRRK2, DHRS3, DOHH, DUSP4, ZNF594, CROCC2, RUNDC1, OPA3, FAM135A, ANKEF1, TRIM29, KHK, CELSR2, DPYSL2, PABIR1, ZFP36L1, HYKK, KDELR1,
DBI, GPATCH2L, SYTL2, ZNF445, HNRNPA1, DNAH2, MSMO1, PRR3, BHLHA15, CFAP58, ZNF689, RPLP1, TMTC2, PKP4, NRIP1, GET1, ENTREP3, ZDHHC6, SPATA13, GTPBP2, PKN3, LTBP3, CLTA, RAB27A, SLC19A2,
GAPDH, CHST7, MT1F, GATC, ARSK, TWSG1, SOX9, DUSP5, NPEPL1, TMEM200A, NME2, GCH1, BDH2, FRS2, PXN, HSP90AA4P, FUNDC1, TMEM231, JARID2, WWP2, NHEJ1, C1QTNF3, AGTPBP1
